# IL27

Organism: Homo sapiens
Source: Enrichr library LINCS L1000 CRISPR KO Consensus Sigs
Set type: genes differentially expressed after knockdown, knockout, mutation or overexpression of the named gene
Resource: https://maayanlab.cloud/sigcom-lincs/#/Download

Up-regulated or higher (246):
ABCC1, ACACA, ACADVL, ACO1, ADARB1, AGRN, AKR7A2, ALG8, APMAP, ARID1A, ARID5B, ARNT2, ATG2A, ATP8A1, BASP1, BCL7B, BDNF, BEX3, BRD4, BRD9, CACNA2D2, CBX6, CCNL2, CDC25B, CDC42BPB,
CDC7, CDK10, CEBPA, CENPT, CEP55, CERK, CGA, CHI3L1, CHST2, CIT, COL1A2, CPA3, CPB1, CPS1, CPSF1, CREB3L2, CSGALNACT1, CSK, CTSG, CTSZ, CXCL9, DACH1, DDAH1, DEAF1, DEFA5,
DEFA6, DGCR2, DGCR8, DGKZ, DHCR7, DKK1, DLGAP4, DLX2, DLX5, DNM1, DNMT1, DVL1, ECE1, EFR3A, EHD1, EHD2, EIF4G1, ELANE, EML3, ENG, FAM120A, FASN, FBP1, FBXW2, FEN1,
FOXM1, FSD1, G6PD, GAA, GALNT1, GATAD2A, GGA1, GGT1, GGTLC1, GLOD4, GOLGA8A, GPAA1, GSTP1, GTSE1, GUSB, HAUS3, HAVCR1, HGS, HIP1, HPCAL1, HPN, HYOU1, IGFBP4, IGHMBP2, IL4R,
IMPA2, INSIG1, IPO9, JADE1, JADE3, JAG2, JUND, KCNJ16, KIF11, KIF18B, KIF20A, KLK5, LAMA5, LAPTM4B, LGR4, LPCAT1, LRP2, LRP8, LRRN3, LSS, LTBP3, MAMLD1, MAN1A2, MAP3K5, MAP7,
MBOAT7, MGAM, MGAT4B, MLC1, MPO, MS4A3, MTCL1, MXRA7, MYO7A, NAA40, NAV2, NAXD, NDRG1, NDRG4, NDUFC1, NELFB, NKG7, NMU, NPLOC4, NSD2, NSMF, NTS, OLFM4, P4HB, P4HTM,
PAX5, PCP4, PCSK1, PGGHG, PGLS, PHACTR2, PILRB, PIP5K1C, PKN1, PLCB3, PLXNB1, PNPLA6, POLG2, POMZP3, PON3, PPFIA1, PRC1, PRG2, PRPF4, PRRC2A, PRRC2B, PRTN3, PTCH1, QDPR, QSOX1,
RAC3, RAD23B, RANGAP1, RHOB, RHOF, RRBP1, SAC3D1, SCD, SDHA, SEC16A, SF1, SFTPB, SFTPC, SGSM2, SIK1, SIRT3, SKP2, SLC12A7, SLC17A7, SLC2A5, SLC35E2B, SLC37A4, SLC3A1, SLC4A2, SLC75A1,
SLC7A1, SLC7A5, SMAD7, SNAP25, SNRNP70, SPATA20, SPINK4, SPINT2, SRC, SRD5A1, SREBF1, SRRM2, STAT4, SUSD4, TACC3, TAF15, TARDBP, TARP, TBC1D16, TBL1X, TCTA, TECR, TENT4A, TESC, TGFB1,
THAP12, TIMM22, TMEM259, TNK2, TRIM28, TSPO, TSPYL2, TTC19, TUBA4A, UBE2M, UBE2S, UCP2, USP48, VAMP2, VCAM1, VEGFB, VTCN1, XYLT1, ZBTB18, ZNF395, ZNF580

Down-regulated or lower (245):
C1QTNF3, MX1, AZGP1, PEX3, RARRES2, CEACAM1, SAT1, ASPN, ABCG2, CARHSP1, HSPA8, SERPING1, MME, SEMA3A, OASL, NDN, TSPAN8, GAS1, OAS2, GLT8D2, LPAR6, EMP1, LPAR1, KYNU, ASS1,
RCBTB2, COBL, COG7, PHF11, SERPINA1, COL21A1, STOM, TMEM140, BAG2, TPPP3, CA2, HERC6, UQCRC2, MXRA5, IFIT3, ABCA8, GCH1, BTG3, FGF13, SP110, IGF1, SAMD9, CCN2, GNAI1, NOLC1,
XAF1, VLDLR, RMND1, HERC5, SPRED2, FN1, MCL1, DCN, PLAC8, MUC5B, RALB, TMEM47, PEG3, KMO, XPO7, USP18, TUBB2B, ADH5, BHLHE41, ANXA1, LXN, SRPX, SCGB2A1, HIGD1A, SQOR,
GPM6B, TRIM22, NFYA, ITM2C, IRF1, CFI, ACTA2, RCAN1, NMI, NPIPB3, SELENOP, ISG20, IL6ST, CASP2, AP1S2, EGR2, COLEC12, IRF7, LY86, TGFBI, OLFML1, OAS1, FXYD3, IGFBP5, PDPN,
ACKR3, KLF6, KRT13, EPYC, MDK, IFI16, SSR3, GPRC5A, MAN1A1, ECM2, STAP2, ME2, RPS4Y1, CLIC1, CXCL12, CLEC7A, THBS2, ITGA4, KRT23, ANK2, AKAP12, MED6, C1S, ITIH5, ACTN2,
PDGFC, MEIS1, IFI27, COL15A1, NT5E, OSR2, KRT19, PEX2, TF, MX2, DAZAP2, CSTA, SNAI2, IFI44L, RBP1, COL5A2, FAP, FCGBP, C1R, PLIN3, TSPAN1, STEAP1, TRAM1, A2M, SFRP4,
CLCA4, ADH1B, TUBB2A, CDKN1A, RANBP9, KIFAP3, THBS1, SERPINA5, SNAPC3, SLC35E3, CCL20, AGPS, ISG15, AOX1, PLSCR1, SSBP2, SSPN, COCH, CXCL8, EMC2, IFIH1, IFIT1, RIPK2, BEX4, NID1,
GATC, RSAD2, DNAJB4, HSD11B2, MAF, CTSK, F2RL1, ROBO1, HLA-DQA1, CLIC5, IFI6, SERPINF1, KDM5D, LMCD1, AEBP1, NR2F2, COL14A1, CD99, ALDH1A3, MLF1, OAS3, THBS4, ZNF652, ADGRG2, PMAIP1,
MOXD1, FABP5, TPBG, EIF2S3, ACTG2, EIF1AY, NPY1R, RTP4, ITM2A, SRPX2, HOXB2, OGN, RRAD, GLRX, AHNAK2, CEACAM5, MGMT, LGALS9, RSL1D1, MAL, RGCC, ADH1C, MUC16, PTPRN2, PHLDA2,
MYOT, PLCE1, PRRG1, UBE2L6, DDX60, KLF4, ATF3, CDH1, CTSS, TNFSF10, CTSC, ADAM10, IFI44, PADI2, DHRS2, TFPI, FABP4, HTR2B, SORBS1, CHL1
